Gene set: ABCA7
Species: Homo sapiens
Database: Harmonizome dataset LINCS L1000 CMAP CRISPR Knockout Consensus Signatures
Description: ATP-binding cassette, sub-family A (ABC1), member 7. The protein encoded by this gene is a member of the superfamily of ATP-binding cassette (ABC) transporters. ABC proteins transport various molecules across extra- and intra-cellular membranes. ABC genes are divided into seven distinct subfamilies (ABC1, MDR/TAP, MRP, ALD, OABP, GCN20, White). This protein is a member of the ABC1 subfamily. Members of the ABC1 subfamily comprise the only major ABC subfamily found exclusively in multicellular eukaryotes. This full transporter has been detected predominantly in myelo-lymphatic tissues with the highest expression in peripheral leukocytes, thymus, spleen, and bone marrow. The function of this protein is not yet known; however, the expression pattern suggests a role in lipid homeostasis in cells of the immune system. [provided by RefSeq, Jul 2008] (NCBI Entrez Gene Database, 10347)
Link: https://ncbi.nlm.nih.gov/gene/10347
Set type: gene perturbation
Association: gene-gene associations by differential expression of gene A following perturbation of gene B
Measurement: gene expression by L1000 assay

Increased expression (250):
SELL, S100A9, LGALS13, CSTA, MAL, RGS10, CD48, S100A8, NRN1, FYB1, ARHGAP15, LXN, CD52, PRKAR2B, LPAR6, TNFAIP3, CHP1, LY96, ITGA4, SSBP2, ATF3, GIMAP6, AK4, PLAAT4, EAPP,
GGH, EVI2A, PI3, CD69, RNASE6, BCL2A1, ITM2A, ANXA1, GOLT1B, RGS1, STEAP1, GMFG, CD3D, ARHGEF6, CLEC2B, IL2RG, VAMP5, BEX4, RPA3, PITX3, RGS4, MGP, S100A7, PEG3, RPS4Y1,
TUBB2A, CD59, LCN2, MRPS33, CRYL1, CCL20, DEFB1, GYPC, FCN1, RASGRP1, CD300A, CTSS, ICAM2, EMP1, CHMP5, CD2, LCP2, CXCL8, SNHG32, IFI16, MNDA, SLC5A6, CRIPT, DPYD, GPR65,
LYRM4, C1orf54, NRIP3, POLB, GPR183, CMAHP, BID, TNFSF10, OSTF1, KRT13, RSL24D1, IL6ST, DEPP1, GSTO1, IFI44, SPARC, FAM171A1, ELOVL2, LSM3, PPP2R3C, DCK, HLA-DQA1, HIGD1A, NDUFB5, TSPYL5,
THBS1, ARHGDIB, AP1S2, SLC1A1, MAGEH1, PLAT, RPL26L1, EIF5A, AZIN1, HSBP1, CYTIP, ROBO1, H1-2, PITPNC1, RWDD1, LAPTM5, ADM, CHI3L2, KRT15, ADPRM, KLRB1, TREM1, VCAN, RMND1, ZFAND1,
RPS14P3, ISG20, RGCC, C5AR1, RIPOR2, CLEC7A, GIMAP5, LTF, REEP5, ARPC5, CD74, ERAP2, CXCL12, MMD, MUC4, UGP2, GTF2H5, TMEM14B, DAZAP2, SSBP1, CCNG1, STAT5B, CNIH1, SELENOT, CYBB,
IL1RN, CLDN8, RBM3, ITK, CKS2, CIAO3, NDUFS4, FCGBP, RTP4, BCL11B, H2AC25, NIBAN1, B3GNT2, CD86, PLGRKT, LEF1, STMN2, NEDD9, EIF3M, EFEMP1, CEMIP, NDUFB6, SAT1, RARRES1, LAMTOR5,
NPTX2, IFITM3, APOO, ACYP2, ZNF277, IFITM1, AKT3, SPCS1, CAMK2N1, MAT2B, LCP1, STIMATE, SAMSN1, NDUFAB1, TSPAN31, MREG, GIMAP4, SRPX2, TMEM38B, HLA-DRB1, PIGP, RNF144A, GLIPR1, MRPL22, TPRKB,
POLE2, NUDT11, AIF1, ARL6IP5, IFIT1, NDUFA7, NMD3, C1QBP, STK38L, ARRB2, CCNB1IP1, MAD2L1, UQCRH, CLEC4A, FGL2, TNFSF4, NDFIP1, HPF1, APOBEC3B, SMAGP, SNX10, MDFIC, THOC7, SAMHD1, CMPK1,
IL7R, PEX2, JAM3, CORO1A, ICOS, PLBD1, SNRPG, CRK, ME2, FDX1, TBC1D4, SELENOF, CD14, RPP40, CD3E, HSD11B2, MAFB, GPSM3, SORL1, IFI44L, YPEL5, FAR2, MOB4, PDCD10, TADA2A

Decreased expression (250):
TNNT1, NFATC3, RRBP1, EEF1A2, DNAJA3, AKAP8L, CKM, TTN, SLC38A1, ACTA1, TXLNA, MTCL1, ACADVL, MFAP2, SCGB1D2, CPS1, ID1, LPCAT1, MMP2, MN1, ACTC1, MLPH, MYL2, CD40, KLHL41,
CTBP2, SCGB2A2, COL4A5, PIK3C2B, TNS3, SERPINB5, GNA11, ELN, NOTCH2NLA, GOLGA8A, ANKRD10, STIP1, IGF1, NXN, HSPB8, RXRA, RTN2, LIMCH1, INPPL1, BMP2, CDK5RAP3, ABCA2, FZD2, ZBTB20, DMPK,
MB, TNNI2, PDLIM5, TENT4A, TNNC1, AKT1, LUC7L3, NCOA3, PLCB3, AZGP1, TNNC2, KRT7, MGLL, FAM50A, AKR1C3, ELAC2, KRT8, PAPSS2, PTP4A3, SCGB2A1, MYL1, SNRNP70, KLC1, NAV2, WSB1,
SUPV3L1, DKFZP586I1420, RYR1, MBOAT7, NEAT1, AKR1C1, TNFRSF10B, SPATA20, OSBPL10, SOX9, TRIO, CBS, RALGDS, PLPP2, DUSP4, TFF3, SMTN, PILRB, PFKM, TIMP1, LAMA5, SYT17, CDR2L, TNNI1, STK25,
DES, PDXDC1, GAREM1, ATF5, RND3, PAFAH1B1, PMP22, EXT1, PLXNB2, AMOTL2, SULT1C2, COL4A6, ANAPC2, BRD4, PCDH9, CELSR1, MAP7, IRS1, AMIGO2, SDC3, KIF5B, S100A4, MYBPC2, SLC75A1, MYH2,
TCF4, CFD, EIF4G3, AMDHD2, NBPF10, SLC7A5, PPFIA1, LY6E, SYNM, CCNL2, CSRP3, SUPT16H, ARNT2, PRKCZ, FARP1, METRN, ECM1, TMCC1, COL4A3, FBLN2, AZU1, NIT1, ATP2A1, ACTN4, MYL11,
SLCO1B3, LTBP4, TFF1, ENO3, SEL1L3, SETD5, CDC25B, RAPSN, IGF2BP3, CCND1, SETBP1, NCOR2, MTUS1, ADO, MED13, FLNC, AKR1C2, TSPAN3, DYNC1LI2, SLC7A11, CHD4, PRRC2C, TPM3, AQP1, RAB8A,
KRT18, SCRIB, PLEKHA5, AKAP8, CARD10, CHD8, SDHAP1, PKD1P1, USP22, WIZ, LAMP1, SLC4A2, LTBP2, PLXND1, MID1, DPT, CGA, EMP3, KCTD14, IRAK1, APLP2, GOLIM4, ATP1A2, ENAH, SRRM2,
SEPTIN2, CHKA, PSMD11, FBXL12, BCAT2, NFE2L1, OGT, FUT1, SRRT, REX1BD, REEP1, C4BPA, EIF3B, XIC, ZNF768, SKIC2, GRIA2, MGRN1, MAVS, PRKD2, LDB3, SDHA, IGSF3, KBTBD11, GOLGA8H,
SPINK1, GYS1, ZDHHC11, WDR13, NACC2, WDTC1, PBX1, NPIPA1, PLEC, CXCL14, CHKB, TLE1, UCP2, ATP2A2, DNMT1, CCL18, MYRF, BTBD3, TMPRSS4, RBM38, UBR4, PLXNB1, PLD3, PPP1R3C, NCOA6
